# Differential Regulated Ftsj1 Overexpression GSE146604 1

Organism: Homo sapiens
Source: Enrichr library RNAseq Automatic GEO Signatures Human
Set type: genes differentially expressed between conditions of a GEO RNA-seq study

Up-regulated or higher (250):
FICD, RP11-1212A22.4, ZNF165, C17orf107, PCDH9, USP24, AARS1, SERPINI1, CCDC47, HBEGF, COL6A3, EPRS1, RPN1, NXF1, ORC1, NOP58, COL4A1, DNAJB9, RIOK3, SBDS, KIF5A, TLCD1, MRC1, MMP2, GADD45B,
PDGFA, ZNF35, NECAB2, CXCL5, COL1A2, KTI12, STX3, TSPAN13, CTSK, ZSCAN12P1, REC8, TXNIP, AC138969.4, COL4A2, HMGCS1, SPP1, SERTAD1, LSMEM1, LBH, SLC13A3, GARS1, CD163, CHAC1, GADD45A, TUBA4A,
RHPN2, TYW1B, GREM1, GEM, C1QTNF3-AMACR, CCN1, UGT1A3, TRPV3, ANKRD33B, SURF4, ZNF114, TRAFD1, ABHD12B, STX1A, PPP1R3C, CDKN2AIP, EIF2AK3, CANX, NQO1, ADAM20P1, EFNA1, NBPF26, ZBTB43, TUT7, TMEM59,
RBM15, TARS1, ATF4, SERPINE1, HMOX1, FERMT3, SLC1A5, IER5L, TUFT1, NUCB2, SRPRB, RNF103, MSMO1, TP53AIP1, AGR2, PDIA4, HSP90B1, COL1A1, UGDH, KIF21B, SPANXN3, SERPINB2, ALS2, RP11-64B16.2, AKR1C1,
DKK1, SEC16A, ODC1, FTSJ1, TCP11L2, EDN1, DDIT3, DNAJC3, TENT5B, H2BC12, MAP3K8, AC254944.1, SLC22A20P, IFITM1, MYH15, BUD31, TSPYL2, KLF4, NBPF10, MPP3, AHRR, GRIK5, NBPF14, SPACDR, RAET1L,
WASHC2A, CPA4, CHD2, GFPT1, PPIB, TUBB2A, CCDC150P1, DUSP10, DCAF4L1, SESN2, EIF5, UBR4, CD14, AC009950.1, SPTY2D1, TNFRSF10D, RND3, TRIB1, UPF3B, RAPGEF2, KCNK1, THBS2, HERPUD1, BRD2, CARS1,
NCF2, RNF223, SELENOM, LNP1, FBXW10, ANKRD1, LDLRAD4, EPHX1, EIF4A1, CD55, IFI6, STX11, RABGGTB, ZZEF1, DDR2, GRHL3, KDM3A, NBPF19, DUSP1, PPP1R10, ARRDC4, KLHL15, ZNF490, XBP1, OSGIN1,
HSPA5, PYGM, SDCBP2, SELENOS, ZSCAN32, ULK4, MMP1, TM2D2, MORF4L2, JPT1, TMED7-TICAM2, IFRD1, RASSF1, YY1AP1, P4HB, SRXN1, ZNF317, IFIT2, PRDX4, MTHFD2, INO80, PMAIP1, GON4L, BCL2L11, ATP2A1,
SQSTM1, PPP1R15A, UBC, NR1D1, MAD2L1BP, NAA25, PDIA3, RNF39, SLC43A2, CTH, CRY2, TNFSF9, PNRC1, NDUFB4P11, PCSK5, ZNF721, ZFAND2A, CITED2, DHRS7B, ADM, HSPB8, CSF2RA, SGK1, TADA2B, BCL6,
RP11-231C14.4, RHOB, ZBTB34, CPEB3, TAF1D, HSPA13, NBPF11, SLC39A14, ZNF432, NBPF12, CTNNA1, CCN2, ABL2, FTH1, PVR, PHGDH, ATF3, ABHD4, H1-2, ANXA2P2, BTN2A1, IRS2, ENO3, CHD8, NBPF20

Down-regulated or lower (250):
PTPN18 TAF15 PDAP1 FABP6 RGL3 AMIGO2 CRYBG1 RNF207 TSSC2 ZBTB25 VEGFB PPP4R3C ALDH5A1 CYP24A1 RBBP8NL C1RL APOE FGG GUCY1B1 NDUFA1 SAG SLC2A11 AMOT FAM78A ANKRD20A5P
ARL10 G6PD CDH17 PET100 FOXH1 CH507-9B2.3 KCNC4 NDUFB1 PPIL2 SLC25A37 EFHC1 ACBD6 PROS1 ANAPC15 GJB2 DTX3 CDK2AP1 THBS3 MT1X RABL2A VCF2 USP32P1 DPM3 MALL SNN
ENKUR COX7B2 ARRDC1 MTMR11 AC069513.1 NRBP2 DCAF16 TAPBP ZNF519 VAMP2 ZNF827 FKBP10 TMEM198B TRPC1 ENY2 JPH1 SEM1 RP11-1070B7.1 MICOS10 TBX6 MTRNR2L4 WDR72 CDH13 BLOC1S1 PCED1A
SUDS3 FTO ASB16 HOXA3 IGF2 ELF5 CBX5 ZMYM3 TRAM2 STX2 TRIM44 DHRS11 NSUN5P1 MTUS1 PEG10 OVCH2 SGPP2 ITPRIPL2 FAABTP APOB ARF3 KATNAL2 ETV1 PCBD2 AMT
KCNMA1 DNAAF4 TP63 CHRM5 RUNX2 PFDN6 CACNG8 CTD-2206N4.4 RP11-619A10.1 TUBG2 ANXA8 AFF1 TMEM50B SH3RF2 SPRED3 CPEB1 RASSF4 SAMD13 VANGL2 TUBA5P ADGB AGT NEURL1B RBKS SLC30A4
RAB12 MMP19 RREB1 NTRK3 S100A2 BHLHE41 NBR2 NSUN6 GATAD1 PHC1 ZNF587 EDF1 NCKIPSD HES2 IRS1 KCNA7 ATP5ME KATNAL1 RAB23 COL5A2 SULT2B1 KANSL1L KRT10 KHDRBS1 SNCG
IRF2BP2 THSD4 MN1 HSPE1 APOC3 RP4-635E18.9 RAMACL VTN RP11-345P4.6 PSENEN TMEM45A AC024937.6 TCEAL4 SLC13A4 DUSP6 DLL1 MT-ND3 TET1 FAHD2B ACTN4 ZNF717 AL354822.1 B4GALT5 PPEF2 ACSM2A
AC069282.6 SERPINA1 APH1B LRRIQ3 ACAD11 C22orf23 HNF4A APOA1 MSI2 GAR1 ZNF662 NFIA CNGB1 GALNT10 TP53 WDR27 SARS2 ARL17A TRIM45 AHSG EMP2 PBX1 IL3RA MILR1 WWC3
RAB26 MTMR1 RALGPS1 RP11-849F2.7 FGB AP002962.1 FGF11 MARCKS UBE2G2 SPDYE16 NAB1 TENM2 COL3A1 HIPK2 CLCA2 ADAM19 CLEC2D SUGT1P3 NHSL1 ATF6B ANXA13 MTRNR2L10 FAM221A MTCO3P22 GPC3
ZNF8 PFN2 ALDH1A1 CCNYL2 MBLAC2 KRT5 DDX17 PBX2 ARID1B FAM106A SH3BP1 RAB42 VPS52 ZMIZ2 GLYAT PAQR6 MPLKIP GSTA1 HNRNPD CEPT1 TFEC HNRNPUL2 TCF7 ANKRD44 ADAM22

Study: GSE146604
